Almonertinib (hydrochloride)_CHP-212
Homo sapiens, Harmonizome dataset Tahoe Therapeutics Tahoe 100M Perturbation Atlas

Almonertinib (hydrochloride) perturbation in CHP-212 cell line (Tahoe Therapeutics)

Set type: drug perturbation
Association: gene-drug perturbation associations by differential expression of gene following drug perturbation
Measurement: gene expression by RNA-seq

Increased expression (100):
HSP90B1, RPL35A, ASPH, RPS12, NDRG1, IGF2, VCL, GBE1, AKAP12, RPL37A, MEF2A, SLITRK6, VEGFA, HSP90AA1, RBPJ, TPT1, PABPC1, RPL23, CENPF, PFKFB4, HILPDA, IGFBP3, RPS6, TIMP3, ZFP36L1,
RPS3, ZNF148, B2M, FAM13A, MT2A, SENP6, CRH, CXXC5, CTNNB1, RPLP1, RPL9, P4HA1, HLA-A, ATXN1, MCL1, EGR1, RPL36, NALF1, RPS8, TIMP2, LRRFIP1, ANKRD12, UBR5, PDE4D, RPL27,
PLOD2, SOX9, FAM162A, GAPDH, SLC2A3, ST6GALNAC3, ARID2, ENO1, FN1, CCDC88A, RPL7A, RPL37, SMYD3, RPL11, LAMA5, RPS17, PCBP2, ZFP36, RBFOX2, TOMM20, POTEF, DTNA, RPL21, PHLDA1, TOX,
RPL34, MAGI2, RPS13, RPS10, IMMP2L, ZSWIM6, FTL, RPS14, ERO1A, RPLP2, HLA-B, PPIG, RPS25, RPL31, PCDH10, RPL28, VDAC1, RYBP, HMGA2, SCFD1, RPL12, TAF15, DARS1, PFN1, SPOP

Decreased expression (100):
SYT1, SPAG9, HSPA5, COL3A1, TPST1, NRG1, MEIS2, RBMS3, LPIN1, TENT5A, GULP1, TRIO, HIF1A, AHNAK, DST, COL1A1, AOPEP, NF1, LRFN5, CLTC, MBD5, COL4A5, PLEKHA5, AKT3, DDX5,
HMGB2, KLHL13, ANTXR1, SPTBN1, AP3B1, CEMIP, IARS1, TANC1, HNRNPH1, NEK7, MSI2, ARHGEF12, ADGRG6, LGR5, FMN1, RPTOR, PRPF3, MBNL2, NCAM2, PSMD12, MYO6, DSCAM, RNF213, CEP95, SOS1,
TNKS, MATR3, PCNX1, NIPBL, MAP1B, CDC27, KDM3A, ANTXR2, TPR, MDM2, ZFAND3, AHR, YWHAE, NPEPPS, CCND1, ANKS1B, UBE2D3, MON2, HDLBP, FRMD4A, RIGI, PDZRN3, FNBP4, RBM20, CADM1,
CFDP1, SMURF2, CACNA2D1, NUP160, ITPRID2, OGA, H3-3B, TCF7L2, VIM, LINGO2, GPR107, DDX42, DYNC1H1, ST13, DYNC1LI2, IGF2R, EIF3A, DNM3, HNRNPC, CAMKMT, HELZ, H1-0, RAD21, ABCC1, APP
